Organism: Homo sapiens
Source: KEA3, kinase perturbations GEO library
Content: genes that change after a single kinase is perturbed (GEO study)

Genes (204):
TSPAN3, MCM3, DCTN2, APLP2, UBB, RXRB, RPL28, USP9X, RPL36, H3P6, HMGN2, RPL13, TIMP1, PAM, CXADR, YWHAE, CDH2, RPL17, RPL15, TOMM20, RPS21, RPS8, EIF3G, RAC1, KPNB1,
RPL7, RPL10A, DSP, JARID2, EEF2, ATP6V1E1, RPS24, ZNF324, ATP6AP2, SMARCE1, CBFB, SMARCA4, RPL23, UBA1, PBX2, GRB10, H2AZ2, CCNI, RPL41, HEY1, RPS12, RPS23, TPP1, CAST, TYMS,
BRD8, RPS4X, VPS26A, MFAP2, EFNB2, H2BC12, CAPN2, GMNN, GLUL, ANOS1, PACSIN2, FAM8A1, RHOB, UBE2C, RPL23A, ATP5MC2, PI4KAP2, VAMP3, BRD2, RPRM, ZNF544, ID2, TSEN34, EEF1A1, EIF3D,
TRIM28, RAB5C, USP11, CST3, RPL19, LAMP1, ZNF85, OFD1, PRPS2, PRDX3, RPL27A, BAG6, SNRPC, NELFE, LAPTM4A, XIST, PCBP2, RPL21, STAU1, CSRP2, COL4A1, SOX3, CHMP2A, CCNG1, GABARAP,
SEC11A, RPLP1, CANX, MTCH1, NONO, MAFB, DEK, DDX39B, SELENOP, ELOVL5, RPL36A, ID4, SLC25A3, RPL37A, USP22, DDR1, UBE2M, SC5D, STAT3, DPYSL2, TXNIP, SLIT2, TMED9, PEA15, TUBB,
RPL30, RNF5, RPS13, CYB5R3, DDX17, PRPF8, ZFAND5, RPS18, AGPAT1, VIM, ERGIC3, HNRNPA0, ARPP19, MEA1, PTPRK, EIF4A2, MAN1A2, SPARC, UCHL1, LOC399491, RPS28, ANXA1, H2AC18, ITM2C, SEPTIN2,
RPS3A, H1-2, SLC39A6, GTF2IP1, RPL13A, LYPD1, CUTA, TFAP2A, DSTN, RND3, NUP153, ACACA, PTOV1, TAF15, RANBP9, ITGAV, ITM2B, CSNK2B, SMC1A, SNHG32, SKIC2, RPLP2, RPL34, DUSP1, RPS17,
PUDP, SRSF6, ITGAE, EPB41L2, RPS10, RPS27L, EIF3E, CDKN1A, ABLIM1, RACK1, PMAIP1, HLA-C, MT2A, FBXO7, RPS27, TPT1, H2BC12L, SLC38A2, RPS27A, RPL38, TSPAN13, ZNF580, CD99, LBR, MCM5,
ZNF331, ATF3, HLA-B, IRS2

Set: ATM KD HUMAN GSE1676 SAMPLE 1781
